# Perfluorooctanoic Acid 9554 mouse GSE13044 sample 3520

Organism: Mus musculus
Source: Enrichr library Drug Perturbations from GEO
Set type: genes differentially expressed after treatment with a drug or compound
Resource: http://www.ncbi.nlm.nih.gov/geo/

Up-regulated or higher (285):
1300002E11Rik, 1700012B07Rik, 2210419D22Rik, 4633401B06Rik, 4931408D14Rik, 6720475J19Rik, Aacs, Aadat, Abcc2, Abcd3, Abhd3, Abhd6, Acaa1a, Acaa1b, Acacb, Acad11, Acadl, Acadvl, Acbd4, Acot1, Acot2, Acot3, Acot4, Acot8, Acox1,
Acsl3, Acsl4, Acsl5, Adh4, Adipor2, Adtrp, Akr1c18, Akr1c19, Aldh1a1, Aldh1a7, Aldh3a2, Aldh9a1, Alpl, Als2cl, Angptl4, Aox1, Apol7a, Aqp3, Arl8b, Arsa, Asic5, Aspa, Atp10d, AU018091, B230114P17Rik,
Baiap2l1, Bbox1, Bex2, Bkgd, Ca7, Casp8, Cbr1, Cd46, Cda, Cdcp1, Cenpv, Ces1d, Ces1e, Ces1f, Ces1g, Chkb, Cidec, Cirbp, Cmbl, Cox6b2, Cpne5, Cpt1b, Cpt2, Creb3l3, Creg1,
Crot, Ctif, Cubn, Cxcl10, Cyb5b, Cyp2b10, Cyp2c29, Cyp4a10, Cyp4a12a, Cyp4a14, Cyp4a31, Cyp51, Dcakd, Ddt, Decr1, Decr2, Cr2, Defb1, Dennd2b, Dgkh, Dhrs4, Dnajb9, Dusp9, Ech1, Eci1,
Eci2, Ehhadh, Elmod3, Enpp4, Entpd5, Hlf, Ephx1, Ephx2, Epn3, Eps8l2, Etfb, Etfdh, Fabp1, Fabp2, Fas, Fbp2, Fcgrt, Fgf21, Fkbp10, Ftl1, Fzd7, G0s2, Gadd45b, Gale, Galk1,
Gdf15, Gm8221, Golm1, Gpam, Gpat3, Grhpr, Gstm3, Gstm4, Gstt2, Gtpbp10, H3c14, H3c15, Hacd3, Hadha, Hamp, Haus7, Hilpda, Hsd17b11, Hsd17b12, Hsd17b13, Hsd17b4, Hsdl2, Hspb8, Igsf23, Igsf5,
Immp2l, Inhbe, Insc, Irak2, Jun, Kdsr, Krt18, Krt20, Krt23, Lclat1, Lepr, Lgals2, Lgals3bp, Lgals4, Lpcat3, Lrrc24, Lss, Manba, Map1lc3a, Mcrip2, Mdfic, Mgll, Mlycd, Mmd, Msantd4,
Mtap, Mtarc1, Mttp, Naaladl1, Nceh1, Nek3, Nln, Nr1d2, P2ry14, P3h4, Pafah2, Palb2, Palmd, Papln, Paqr9, Pbx1, Pcolce2, Pdk4, Pex11a, Pex14, Pir, Pla2g7, Plin2, Plin5, Plk3,
Pltp, Pmvk, Polr1f, Ppcs, Ppp1r3g, Prkaa2, Psat1, Psmd4, Pxmp4, Qpct, Rab30, Rab9, Raet1a, Rarres1, Reep6, Retsat, Rhbdf1, Riox1, Rnf121, Rnf186, S100g, Sar1b, Cd36, Scd1, Scd2,
Scnn1g, Scyl2, Sdc1, Serinc2, Serpina3g, Serpina6, Serpina7, Serpine1, Aig1, Sgk2, Sh3bgrl2, Shtn1, Slc16a7, Slc22a5, Slc23a2, Slc25a20, Slc25a30, Slc25a34, Slc25a4, Slc27a2, Slc35f5, Slc35g1, Slc36a2, Slc39a5, Slc7a9,
Slc9a6, Smagp, Smcp, Soat1, Socs3, Xdh, Srxn1, Sult2a2, Suox, Tacc2, Me1, Tdrp, Ten1, Tenm3, Tgoln1, Tgoln2, Them4, Timm10, Tjp3, Tmcc3, Tmem120a, Tmem254, Tmem82, Tnfrsf12a, Tor3a,
Trgv3, Trim6, Trpm4, Trpv2, Vldlr, Vnn1, Vwa8, Pex1, Zfp667, Zswim7

Down-regulated or lower (314):
Mogat2 C1ra AW112010 B230214O09Rik Aplnr Tnnc2 Cyp4v3 A2m Hsd3b2 Smoc2 Lpin1 Mast3 Slc25a23 Nlrp12 Slc7a2 Fam3c Serpina5 5830411K21RIK Serpina3n Plcxd2 Serpina1a Gsta1 Phlda2 Gm14434 Pipox
Cfh Cybb Hpd Hsd11b1 Ces1c Serpina1c C4b Cth Apon Cdkn1c Prg3 Entpd2 Ugp2 Ndrg2 Dhtkd1 Tes Ppp1r3c Cyp8b1 Ugt3a2 Pou2af1 Olr1 BC089597 Avpr1a Snai2 Cd274
Cyp2c50 Cyp3a41b Ceacam1 Cxcr4 Ctsh Iigp1 Atp8b1 Mgst2 Hao2 F5 Dct Slc6a20a C8a Cyp2c39 Tgtp1 Serpinb1a Mug3-ps Azgp1 Serpina3k Ttpa Tent5a Dtx3l Ugt1a10 Map2k6 Fetub
Susd1 Cdo1 Acnat2 Etnk2 Dhdh Fgf1 F7 Slc6a12 Enpp2 Fst Gnmt Calml4 Rbp2 Serpina4-ps1 Slc3a1 Nr1i3 Pdk2 Foxq1 Klkb1 BC052688 Cyp2d9 Gbp7 Dpyd Gls2 Ear2
Colec10 Osgin1 Cd177 Ifi47 1810010H24Rik Serpina3a LOC100504348 Gpx7 Hc 4932433N03Rik Hexb Slc37a4 Dnase2b Ces3b C1s1 Fkbp1b Etnppl Srd5a1 Cyp2c54 Aifm3 Ca5a Mug1 Igip Ugt2b1 Hal
Nrn1 Colec12 Cldn3 Itih4 Col14a1 Irs1 Acta1 Akr1c6 Rarres2 Lrg1 Tff3 Myo1b Hjv Timd2 Btnl10 Col27a1 Cyp2f2 Serpina11 Agmat Gpc4 Ifih1 Abcg5 Cyp2d22 Pglyrp2 Pah
C4bp Actc1 Pck1 Upp2 Abca6 Snx10 Ccne2 Rnf217 Ear3 Gbp6 Papss2 Rsrp1 Slco1a1 C1rb Rdh5 Akr1d1 Cd3d Hrg Ass1 Tstd3 Apoc3 Amy1 Pon3 Ppp1r3b Akr1c20
BC021614 Gipc2 Egfr Macrod1 Clec5a Nat8f1 Aldh1b1 Sardh Tstd1 Mndal Ly6c1 Spp1 Cps1 Epx Gckr Cyp2c70 Sult3a1 Asl Gpld1 Tm6sf1 Gca Bche C8b Aqp8 Gpc3
Ear1 Aspdh Nxpe4 Clec2h Slc45a3 Ear12 Mmp9 Dbt Igfbp4 Rhbg Cutal Slc8b1 Baat Slc16a12 Steap4 Myl1 Prlr Gpt2 Ccnb1ip1 Akr1b7 Cyp39a1 Slc17a2 Gsta2 Ak3 C9
Hp Capn6 Cyp7a1 Slc39a14 Apoa5 Cym Lhx2 Igkv6-23 Oxct1 Prg2 Cyp2d10 Hsd17b6 Cyp2d26 Mrgpra2a Cyp2c68 AI195470 Gsdmd Rdh9 Lrrc3 D630039A03Rik Tdo2 Stfa2l1 Aldh1l1 Pglyrp1 Apof
Cyp3a44 Slc17a3 Rgs16 Abcg8 Cfhr1 Mbl2 Tat Scarb1 Dcxr Sh2d4a Ednrb Arhgef26 Igfbp3 Gbp10 Niban1 Tcim Fam47e Cyp2e1 D18ERTD232E Aqp1 Col3a1 Poc1b Fggy Pde6c Plppr1
Myo1c Upb1 Myb Tmem141 Pmp22 Spns2 1110006E14RIK Sowaha Itgam Thrsp Fhad1 Rgs2 Aox3 H2bc21 Ocstamp Pkdcc Reps2 Pon1 Saa4 Sds Abca8a Stra6l Serpina3m Ggt1 Itih1
Irf6 Cpm Slc27a5 Slc25a47 Cyp2c37 Fli1 Tkfc Gcgr Akr1c14 Gfi1 Sult1a1 Twf2 Amy2a4 Tuft1

Study: GSE13044
